Organism: Homo sapiens
Source: Harmonizome dataset Tahoe Therapeutics Tahoe 100M Perturbation Atlas
Set type: drug perturbation
Association: gene-drug perturbation associations by differential expression of gene following drug perturbation
Measurement: gene expression by RNA-seq

Increased expression (100):
- AKAP12 (A-kinase anchoring protein 12)
- STC1 (stanniocalcin 1)
- SMOC1 (SPARC related modular calcium binding 1)
- PM20D1 (peptidase M20 domain containing 1)
- ROBO2 (roundabout guidance receptor 2)
- PDE4D (phosphodiesterase 4D)
- ZSWIM6 (zinc finger SWIM-type containing 6)
- CXCL8 (C-X-C motif chemokine ligand 8)
- IGFBP3 (insulin like growth factor binding protein 3)
- ATXN1 (ataxin 1)
- ELL2 (elongation factor for RNA polymerase II 2)
- CYP24A1 (cytochrome P450 family 24 subfamily A member 1)
- ARHGAP26 (Rho GTPase activating protein 26)
- FNDC3B (fibronectin type III domain containing 3B)
- EXT1 (exostosin glycosyltransferase 1)
- PHLDB2 (pleckstrin homology like domain family B member 2)
- SAMD4A (sterile alpha motif domain containing 4A)
- WWOX (WW domain containing oxidoreductase)
- FLNB (filamin B)
- ERRFI1 (ERBB receptor feedback inhibitor 1)
- NRG1 (neuregulin 1)
- SERPINE2 (serpin family E member 2)
- NDRG1 (N-myc downstream regulated 1)
- GBE1 (1,4-alpha-glucan branching enzyme 1)
- AGAP1 (ArfGAP with GTPase domain, ankyrin repeat and PH domain 1)
- MYO1E (myosin IE)
- UBE2E2 (ubiquitin conjugating enzyme E2 E2)
- IMMP2L (inner mitochondrial membrane peptidase subunit 2)
- PITPNC1 (phosphatidylinositol transfer protein cytoplasmic 1)
- DOCK5 (dedicator of cytokinesis 5)
- EPAS1 (endothelial PAS domain protein 1)
- ABTB2 (ankyrin repeat and BTB domain containing 2)
- PDE10A (phosphodiesterase 10A)
- TANC2 (tetratricopeptide repeat, ankyrin repeat and coiled-coil containing 2)
- ALCAM (activated leukocyte cell adhesion molecule)
- BMP6 (bone morphogenetic protein 6)
- GLS2 (glutaminase 2)
- DOCK4 (dedicator of cytokinesis 4)
- DST (dystonin)
- CMIP (c-Maf inducing protein)
- SMYD3 (SET and MYND domain containing 3)
- SIPA1L1 (signal induced proliferation associated 1 like 1)
- AKT3 (AKT serine/threonine kinase 3)
- ATF6 (activating transcription factor 6)
- LINGO2 (leucine rich repeat and Ig domain containing 2)
- INTS6 (integrator complex subunit 6)
- BASP1 (brain abundant membrane attached signal protein 1)
- ERBB4 (erb-b2 receptor tyrosine kinase 4)
- ANGPTL4 (angiopoietin like 4)
- DOCK3 (dedicator of cytokinesis 3)
- ITGA2 (integrin subunit alpha 2)
- GRB10 (growth factor receptor bound protein 10)
- MAP1B (microtubule associated protein 1B)
- EGFR (epidermal growth factor receptor)
- DYNC1H1 (dynein cytoplasmic 1 heavy chain 1)
- TBC1D8 (TBC1 domain family member 8)
- NRXN3 (neurexin 3)
- SOD2 (superoxide dismutase 2)
- HERC4 (HECT and RLD domain containing E3 ubiquitin protein ligase 4)
- TTC3 (tetratricopeptide repeat domain 3)
- PRELID2 (PRELI domain containing 2)
- GPHN (gephyrin)
- MCTP1 (multiple C2 and transmembrane domain containing 1)
- LOXL2 (lysyl oxidase like 2)
- JARID2 (jumonji and AT-rich interaction domain containing 2)
- MCL1 (MCL1 apoptosis regulator, BCL2 family member)
- GLIS3 (GLIS family zinc finger 3)
- EIF4G3 (eukaryotic translation initiation factor 4 gamma 3)
- SLC39A14 (solute carrier family 39 member 14)
- IER3 (immediate early response 3)
- CCSER1 (coiled-coil serine rich protein 1)
- PRKD1 (protein kinase D1)
- PFKFB3 (6-phosphofructo-2-kinase/fructose-2,6-biphosphatase 3)
- MYO10 (myosin X)
- TGM2 (transglutaminase 2)
- FMNL2 (formin like 2)
- CEMIP (cell migration inducing hyaluronidase 1)
- CYTH1 (cytohesin 1)
- TIMP2 (TIMP metallopeptidase inhibitor 2)
- MGAT5 (alpha-1,6-mannosylglycoprotein 6-beta-N-acetylglucosaminyltransferase)
- HIVEP2 (HIVEP zinc finger 2)
- PRKCE (protein kinase C epsilon)
- NEDD4L (NEDD4 like E3 ubiquitin protein ligase)
- PLOD2 (procollagen-lysine,2-oxoglutarate 5-dioxygenase 2)
- MYO1D (myosin ID)
- UBASH3B (ubiquitin associated and SH3 domain containing B)
- NPAS2 (neuronal PAS domain protein 2)
- CD44 (CD44 molecule (IN blood group))
- SDC4 (syndecan 4)
- NBEAL1 (neurobeachin like 1)
- RABGAP1L (RAB GTPase activating protein 1 like)
- ARL15 (ARF like GTPase 15)
- CARMIL1 (capping protein regulator and myosin 1 linker 1)
- VCL (vinculin)
- PRKCA (protein kinase C alpha)
- SH3KBP1 (SH3 domain containing kinase binding protein 1)
- ZBTB20 (zinc finger and BTB domain containing 20)
- ARIH1 (ariadne RBR E3 ubiquitin protein ligase 1)
- ATP2B1 (ATPase plasma membrane Ca2+ transporting 1)
- NUMB (NUMB endocytic adaptor protein)

Decreased expression (100):
- TMSB10 (thymosin beta 10)
- TXNRD1 (thioredoxin reductase 1)
- MT2A (metallothionein 2A)
- HSP90AA1 (heat shock protein 90 alpha family class A member 1)
- FTL (ferritin light chain)
- VIM (vimentin)
- GAPDH (glyceraldehyde-3-phosphate dehydrogenase)
- PTMA (prothymosin alpha)
- PABPC1 (poly(A) binding protein cytoplasmic 1)
- FGB (fibrinogen beta chain)
- IGF2 (insulin like growth factor 2)
- EIF1 (eukaryotic translation initiation factor 1)
- RPL23 (ribosomal protein L23)
- GRAMD1B (GRAM domain containing 1B)
- HSP90AB1 (heat shock protein 90 alpha family class B member 1)
- RPS4Y1 (ribosomal protein S4 Y-linked 1)
- RPL19 (ribosomal protein L19)
- AP2B1 (adaptor related protein complex 2 subunit beta 1)
- NQO1 (NAD(P)H quinone dehydrogenase 1)
- WDR43 (WD repeat domain 43)
- EEF2 (eukaryotic translation elongation factor 2)
- PKM (pyruvate kinase M1/2)
- POTEF (POTE ankyrin domain family member F)
- ITGB1 (integrin subunit beta 1)
- LANCL1 (LanC like glutathione S-transferase 1)
- YBX1 (Y-box binding protein 1)
- ASPH (aspartate beta-hydroxylase)
- TFPI2 (tissue factor pathway inhibitor 2)
- TOP2A (DNA topoisomerase II alpha)
- RPS27A (ribosomal protein S27a)
- S100A6 (S100 calcium binding protein A6)
- HNRNPU (heterogeneous nuclear ribonucleoprotein U)
- RAD21 (RAD21 cohesin complex component)
- XRCC5 (X-ray repair cross complementing 5)
- USP3 (ubiquitin specific peptidase 3)
- YWHAZ (tyrosine 3-monooxygenase/tryptophan 5-monooxygenase activation protein zeta)
- RPLP1 (ribosomal protein lateral stalk subunit P1)
- TPM4 (tropomyosin 4)
- HNRNPA2B1 (heterogeneous nuclear ribonucleoprotein A2/B1)
- PDIA6 (protein disulfide isomerase family A member 6)
- KIF5B (kinesin family member 5B)
- RBM25 (RNA binding motif protein 25)
- TM4SF1 (transmembrane 4 L six family member 1)
- HSP90B1 (heat shock protein 90 beta family member 1)
- MATR3 (matrin 3)
- PFDN2 (prefoldin subunit 2)
- MAP3K20 (mitogen-activated protein kinase kinase kinase 20)
- ZNF292 (zinc finger protein 292)
- MYOF (myoferlin)
- RBM39 (RNA binding motif protein 39)
- PSMD14 (proteasome 26S subunit, non-ATPase 14)
- PRKDC (protein kinase, DNA-activated, catalytic subunit)
- ECT2 (epithelial cell transforming 2)
- RPS21 (ribosomal protein S21)
- RPL8 (ribosomal protein L8)
- ADGRG6 (adhesion G protein-coupled receptor G6)
- RHEB (Ras homolog, mTORC1 binding)
- SLC2A3 (solute carrier family 2 member 3)
- EIF4A1 (eukaryotic translation initiation factor 4A1)
- APP (amyloid beta precursor protein)
- ANKRD28 (ankyrin repeat domain 28)
- MKLN1 (muskelin 1)
- ERO1A (endoplasmic reticulum oxidoreductase 1 alpha)
- RPS29 (ribosomal protein S29)
- PFN1 (profilin 1)
- COXFA4L3 (cytochrome c oxidase associated subunit FA4L3)
- LOC112694756 (uncharaterized LOC112694756)
- CCT5 (chaperonin containing TCP1 subunit 5)
- EEF1G (eukaryotic translation elongation factor 1 gamma)
- NPM1 (nucleophosmin 1)
- RPL35A (ribosomal protein L35a)
- YWHAE (tyrosine 3-monooxygenase/tryptophan 5-monooxygenase activation protein epsilon)
- SERF2 (small EDRK-rich factor 2)
- ERBIN (erbb2 interacting protein)
- RPS12 (ribosomal protein S12)
- ENO1 (enolase 1)
- RPS25 (ribosomal protein S25)
- PARD3 (par-3 family cell polarity regulator)
- ZNF207 (zinc finger protein 207)
- RPS19 (ribosomal protein S19)
- RASAL2 (RAS protein activator like 2)
- PAWR (pro-apoptotic WT1 regulator)
- SEMA3A (semaphorin 3A)
- YME1L1 (YME1 like 1 ATPase)
- KPNB1 (karyopherin subunit beta 1)
- CANX (calnexin)
- TBL1XR1 (TBL1X/Y related 1)
- CYRIB (CYFIP related Rac1 interactor B)
- CSGALNACT1 (chondroitin sulfate N-acetylgalactosaminyltransferase 1)
- SF3B2 (splicing factor 3b subunit 2)
- SYNCRIP (synaptotagmin binding cytoplasmic RNA interacting protein)
- NAMPT (nicotinamide phosphoribosyltransferase)
- TMEM123 (transmembrane protein 123)
- RPS5 (ribosomal protein S5)
- RPL7 (ribosomal protein L7)
- TMEM87A (transmembrane protein 87A)
- MARCHF6 (membrane associated ring-CH-type finger 6)
- NOP58 (NOP58 ribonucleoprotein)
- RPL36 (ribosomal protein L36)
- RBPJ (recombination signal binding protein for immunoglobulin kappa J region)

Set: Tucidinostat_NCI-H2030
Tucidinostat perturbation in NCI-H2030 cell line (Tahoe Therapeutics)
